Organism: Homo sapiens
Source: Enrichr library RNAseq Automatic GEO Signatures Human
Set type: genes differentially expressed between conditions of a GEO RNA-seq study

Up-regulated or higher (250):
AC019097.7, AC024592.12, ANP32B, ARHGDIB, ARL3, ARPC5L, ASS1, ATP5F1C, ATP5IF1, ATP5MF, ATP5MJ, ATP5MK, ATP5PF, ATP6V0C, ATP6V0E1, BANF1, BCKDHA, BEX3, BGN, BRF2, BTF3, BTG1, BUD31, C18ORF21, CALML4,
CALR, CAMLG, CAMTA1, CAPNS1, CAPZB, CASP4, CCL15-CCL14, CCN1, CCZ1B, CD99, CDC26, CDK2AP2, CETN2, CFAP36, CFDP1, CH507-9B2.9, CHMP2A, CHMP4A, CHMP4B, CISD1, CLEC14A, CLIP3, CLTA, CLU, CNIH4,
COMMD6, CROT, CSNK2B, CSTB, CTB-63M22.1, CTD-2369P2.12, CTSZ, CTXN1, DAD1, DBI, DDRGK1, DECR1, DEMA1, DERL2, DHRS7, DNAJC7, DYNLRB1, EBPL, EDF1, EFNA5, EIF2S2, EIF3H, EIF3M, EIF4E2, EIF4EBP3,
EMC6, EMC7, ERCC5, ERP29, ESD, F8A1, FABP4, FBXO32, FJX1, FKBP2, FKBP3, FN3K, FRG1, FTH1, FXYD5, GABARAP, GLRX5, GMDS, GNG11, GNG5, GTF2IP1, HEBP1, HES1, HNRNPUP1, HOXB7,
HSPB1, IAH1, IER3, IFTAP, IGFBP4, IL17D, IRGQ, JUND, KDELR1, KLF2, LDOC1, LSM8, LTA4H, LUC7L, MALSU1, MANF, MCTS1, MEA1, MFAP2, MGST2, MGST3, MKKS, MLF2, MMP28, MPC2,
MRPL22, MRPS17, MRPS21, MRPS24, MTIF3, MTND1P23, MTRNR2L1, MTRNR2L8, MYL12A, MYL12B, NAP1L1, NBDY, NBEAL1, NDUFB10, NDUFC1, NFU1, NPIPA7, NPIPP1, NRGN, NTAN1, NUTF2, PABPN1, PCDHGC3, PDCD5, PDIA3,
PFN1, PGBD3, PIN4, PLP2, POLR1D, POLR3GL, POMP, PRAF2, PRR14, PSMA4, PSME1, PTMS, PXDC1, RAB11A, RAB5IF, RAMP2, RANBP1, RBIS, RBMX2, REEP5, RGCC, RILPL1, RNASE1, RNASEK, RNF5,
RP11-101E5.7, RP11-134F2.8, RP11-231C14.4, RP11-298I3.5, RP11-465B22.3, RP11-641D5.1, RP11-693N9.2, RP11-889L3.4, RP4-635E18.9, RPL11, RPL22, RPL23A, RPL26, RPL27A, RPL28, RPL36AL, RPL3P4, RPL5, RPS11, RPS17, RPS24, RPS25, RPS3A, RPS3AP5, RPS4X,
RTL8A, RTL8C, RTRAF, S100A10, S100A11, SARNP, SEC11A, SF3B6, SH3BGRL3, SHISA4, SLC46A3, SNRNP35, SNRPC, SNRPF, SNRPG, SOD1, SPCS1, ST20, ST3GAL6, STMP1, TAF10, TBC1D3K, TBCA, TGFB1, TM2D2,
TMA7, TMEM183A, TMEM88, TNFSF12, TPT1, TRIR, TXNIP, TXNL4A, U2AF1, UBALD2, UBE2F, UBE2L3, UBXN1, UCHL3, UQCRB, UQCRFS1, VAMP2, VAMP3, VIM, WASH7P, XPA, ZNF358, ZNF444, ZNF580, ZNF706

Down-regulated or lower (250):
ABL1, AC006486.9, AC008522.1, AC009133.23, AC023283.1, AC023908.1, AC084219.2, AC090094.1, AC096949.1, AC114755.7, AC127070.1, AC254944.1, ACACA, ACLY, ACSL1, ADAMTS1, ADAMTS4, ADAMTS9, ADAMTSL3, ADAR, ADCY7, AFAP1, AHNAK, AKAP13, ALPK3,
AMOTL2, ANAPC1, ANKRD36C, ARHGAP35, ARHGEF11, ARID1A, ARID1B, ARSJ, ATP8B2, ATXN1L, BIRC6, BLTP2, CBL, CDC42BPB, CEMIP2, CEP170P1, CEP85, CHD7, CICP14, CIT, CMTM4, COL27A1, COL4A6, COX6A1P2, CRACD,
CSPG4, CTD-2083E4.5, DAGLA, DAPK1, DCHS1, DHX33, DIP2A, DLG5, DNAH1, DNM1P47, DNMT1, DOCK10, EIF4G1, ENO1P4, EPG5, ERV3-1, ESPL1, FAN1, FBN1, FBN2, FERP1, FOS, GARRE1, GCOM1, GOLGA6L17P,
GOLGA8B, HCG4P5, HDAC4, HEATR5B, HECTD4, HERC1, HERC2, HERC2P3, HOXA6, HSFX1, HSPG2, HTR1B, HUWE1, IGF1R, IGF2R, IL33R, INCENP, INSYN2B, INTS3, ITGB3, ITPR3, KBTBD11-OT1, KIAA1549, KIF13B, KIF18B,
KIF21B, KIF24, KMT2D, KSR1, LA16C-431H6.6, LARP1, LDLR, LHX4, LOC100421166, LRP1, LTB4R2, LUZP1, MACF1, MAML1, MAP1A, MAPKBP1, MCM4, MDN1, MGAT5, MICAL3, MID2, MKI67, MTOR, MYCBP2, NAV1,
NAV2, NBPF1, NCR3LG1, NDST1, NKTR, NOTCH1, NSD1, NUDT4B, NUDT4P2, NUP153, NUP160, NUP205, NUP98, NUS1P1, OR2C3, PARP4, PDPK1, PDXDC2P, PEDS1-UBE2V1, PFAS, PFKFB3, PFN1P6, PIK3C2B, PIK3CG, PKD1P5,
PKD1P6, PKHD1L1, PLXNA2, POLR1A, POMK, PPIP5K1, PRKDC, PRPF8, PRR14L, PRRC2A, PRRC2B, PSD3, PTGER4, PTPN14, PTPRB, PTPRF, PXDN, RAB3B, RAI1, RALGAPA2, RAPGEF1, RASEF, RELN, RNF213, RP11-101E3.5,
RP11-1035H13.3, RP11-1212A22.1, RP11-124L9.6, RP11-146B14.1, RP11-162P23.2, RP11-22B23.1, RP11-252A24.2, RP11-381E24.1, RP11-424C20.2, RP11-438J1.1, RP11-458D21.5, RP11-529K1.3, RP11-544M22.13, RP11-548K23.11, RP11-603B24.2, RP11-62J1.3, RP11-717K11.2, RP11-831H9.11, RP11-958N24.1, RP13-582O9.6, RP5-1022E24.6, RREB1, SAMD4A, SBF2, SCD,
SEC14L1, SEC16A, SERPIND1, SH3PXD2B, SHROOM4, SLC2A3P1, SLC36A1, SLC39A14, SLC7A2, SLFN11, SMCR8, SMG1P1, SMG1P3, SNRNP200, SRGAP2D, SSH1, STAG3, STARD9, STON1-GTF2A1L, SYNE1, SYNE2, TCAF1P1, TCEA1P2, TFRC, THSD4,
TLN1, TMX2-CTNND1, TNFRSF10C, TNS3, TRAF3, TRIM6-TRIM34, TRIO, TRRAP, TTF2, TXNRD1, UBN1, UBR4, URB1, URB2, UTP20, VPS13D, VWFP1, WDR11, ZBED6, ZFP91-CNTF, ZNF142, ZNF322P1, ZNF81, ZXDA, ZZEF1

Gene list: Mirnas Affected Antagomir-17 Treatment GSE76663 1
Study: GSE76663
